# CPC006 HT29 6H-emetine dihydrochloride hydrate (74)-0.63

Organism: Homo sapiens
Source: Enrichr library LINCS L1000 Chem Pert
Set type: genes differentially expressed after treatment with a drug or compound
Resource: https://clue.io/

Up-regulated or higher (213):
DGCR11, ATF4, PWP1, ANKRD17, HCG4B, ASB4, ANGPTL2, GCAT, CREB1, ATP5F1C, BLVRB, HFE, RFC5, CTBP1, HEMK1, CANX, CACNG5, DNASE1L1, CACNG4, HGD, ADAM17, LIPA, CBX3, DPYSL3, CERS4,
CCT6A, APOE, SPAG7, SH3BP5, CLN8, C1QA, DDIT4, CXCR4, ASXL2, CHD7, GYPA, APMAP, FOXF1, RAD50, TCERG1, TMCC1, ARMC1, CREB3L1, NALF1, ODAD2, STUM, PRKAG2, BAP1, TAF4, CD59,
TMEM106C, ALDH1L1, CFH, PRKAR1B, GK2, AMDHD2, CCL19, TMCO1, GJB1, HOMER2, CCDC59, CARMIL1, AK2, ATP2B4, BRF2, PRCP, FAM153A, CSTF2T, APOO, KIF5C, CHD1L, CLDN7, AP1M2, NABP1, HAS1,
CCL5, EHMT1, HEBP1, ADGRL4, CALU, BAG4, SLC19A4P, ACTL8, MAP3K7, VWA7, ARPC2, GALNS, KCTD5, AMACR, ERAP1, LDLRAD4, CPS1, GPR107, PAN2, AZGP1P1, DYRK2, ITGB1, GGA2, ADCYAP1, TMEM59L,
CPS1-IT1, EZH2, CHI3L1, GLP2R, SORBS3, ARHGAP35, CCDC6, NOS3, ASMTL, UBQLN2, HOXA1, EGFR, IVNS1ABP, ASIC2, ACTG1, DSG2, GAS2, FOXC2, PPIL2, PKP3, DNAI2, CCL25, AQP1, XPO7, ADORA1,
EPS8L1, CEBPD, REG1CP, ATP5F1D, TAF1A, DPM2, SYK, SLC35A1, SZRD1, LRRC14, COPS7A, NOX4, UTP14A, HKDC1, ADO, COPZ2, GPSM3, GMCL1, ARID5B, AKR1B1, PUDP, LMCD1, KXD1, APOF, HCFC2,
ATP1B2, AURKA, CHD8, ATP6V0E2, JPT2, CEP85, FGF5, HLF, C11orf71, EMSY, EDEM3, RFC2, DKK3, ATP2B1, HNF4G, CAMK1G, CCR9, CETN2, CENPS, EIF4EBP2, CDC40, ANKRA2, ANKRD10, APBB1, CDKN1C,
CYTH1, INTS3, NPRL2, CALM1, KIF2C, POLR1C, CCND2, CAPZA2, ATP11A, CDK11A, GINS2, P4HTM, ART1, BLTP1, ARHGEF3, CGGBP1, RBMX, GOLGA1, GCFC2, BHLHE40, CCHCR1, NPR2, LAP3, ANKRD6, AOC1,
ANXA4, DDX10, TRIO, BTK, CA14, ATG9A, BIN1, FAM149B1, ARHGAP28, CEP131, CXCR3, ADAM10, PNMA2

Down-regulated or lower (71):
ABCE1, ACOT7, ADSS2, AGER, AGGF1, ALDOA, ANGEL2, ARL6IP4, ATF7IP, BACE2, BDH1, BHMT2, BMAL1, BRD3OS, BTF3P11, CACYBP, CBLL1, CD209, CDC25B, CDK4, CHD5, CIZ1, CLEC1B, CLTA, CNPY2,
COL4A3, COPB2, COPS2, COPS7B, CPA4, CRISP3, CRK, CRTC3, CRY2, CSTF1, CTSD, CYB5B, DNAJB1, DOCK9, DOT1L, EBP, EPAS1, ETF1, EZR, FGFR3, FOXM1, FRMPD4, GFPT1, GINS3, H2BC8,
HBS1L, HIF1A, HOXD11, HSPH1, IGF2R, ITSN1, IVD, LHCGR, LHFPL6, LIG3, MACF1, MAPKAPK5-AS1, MBNL2, MELK, NGRN, OSER1, PRUNE1, RPL39L, SGF29, STAT5B, TSPAN4
